# CPC005 HA1E 6H-norethindrone acetate-10.0

Organism: Homo sapiens
Source: Enrichr library LINCS L1000 Chem Pert
Set type: genes differentially expressed after treatment with a drug or compound
Resource: https://clue.io/

Up-regulated or higher (98):
NR4A2 HTR5A LAX1 SPIDR DDX60 ARHGAP33 AGBL3 SOD2 LAMB4 SRGN AQP1 ANKRA2 ABHD5 SPPL2B SLC38A7 BTD GNA15 KCNJ12 RNASEH2A ARHGAP35 ADD3 SLC29A1 PLSCR2 KDM4A KDM4B
TM2D3 TP53BP2 EHD1 NQO2 ARHGAP19 RPL31 SRC KERA PPP1R13L PLXNA1 BFAR GPR161 FBXO7 ASMT DNAH3 BIRC3 PODNL1 RPL18 SIKE1 ANAPC5 COLGALT2 ALDH3B1 PLXNB1 HDLBP DICER1
ARHGAP22 RNF34 CNMD ERC2 SNAPC3 POLR2J RHOV FZD1 NR4A3 SQLE ATRX ITGB3 ITSN1 SSTR3 PTMA SPINK2 AGRN SLC22A1 BCL2L13 DKC1 SERPINB3 INVS ITCH POLR3F PODXL
PPP1R12B FMO2 PLSCR4 ARHGAP12 IL17RC RIMS2 KLK8 BSPRY ZSCAN32 SLC3A2 DEXI PLXDC1 KAZN TOR1AIP1 PIH1D1 SLC38A6 SLC30A10 DNAJC1 PDK3 POP5 RFPL2 SPR BEND5

Down-regulated or lower (67):
- ABCA5 (ATP binding cassette subfamily A member 5)
- ABCA6 (ATP binding cassette subfamily A member 6)
- AIPL1 (AIP like 1 HSP90 co-chaperone)
- APOE (apolipoprotein E)
- APOOL (apolipoprotein O like)
- ARHGAP25 (Rho GTPase activating protein 25)
- ASF1B (anti-silencing function 1B histone chaperone)
- ASGR1 (asialoglycoprotein receptor 1)
- ATP6V1C1 (ATPase H+ transporting V1 subunit C1)
- BCR (BCR activator of RhoGEF and GTPase)
- BPESC1 (blepharophimosis, epicanthus inversus and ptosis candidate 1)
- C14orf93 (chromosome 14 open reading frame 93)
- C1orf56 (chromosome 1 open reading frame 56)
- CCKBR (cholecystokinin B receptor)
- CCL18 (C-C motif chemokine ligand 18)
- CEP68 (centrosomal protein 68)
- CEP97 (centrosomal protein 97)
- CLU (clusterin)
- COG7 (component of oligomeric golgi complex 7)
- COPS7B (COP9 signalosome subunit 7B)
- CPS1 (carbamoyl-phosphate synthase 1)
- CPS1-IT1 (CPS1 intronic transcript 1)
- CST6 (cystatin E/M)
- CUL3 (cullin 3)
- CXCR5 (C-X-C motif chemokine receptor 5)
- DNPH1 (2'-deoxynucleoside 5'-phosphate N-hydrolase 1)
- DPY19L2P2 (DPY19L2 pseudogene 2)
- DYNLT3 (dynein light chain Tctex-type 3)
- ELAVL4 (ELAV like RNA binding protein 4)
- ENSA (endosulfine alpha)
- EPB41L1 (erythrocyte membrane protein band 4.1 like 1)
- EPS8 (EGFR pathway substrate 8, signaling adaptor)
- FAM234B (family with sequence similarity 234 member B)
- FTH1P5 (ferritin heavy chain 1 pseudogene 5)
- GAPDH (glyceraldehyde-3-phosphate dehydrogenase)
- GATA3 (GATA binding protein 3)
- GMNN (geminin DNA replication inhibitor)
- H2BC8 (H2B clustered histone 8)
- HRH3 (histamine receptor H3)
- HTR3A (5-hydroxytryptamine receptor 3A)
- ITGA5 (integrin subunit alpha 5)
- ITGA6 (integrin subunit alpha 6)
- KBTBD11 (kelch repeat and BTB domain containing 11)
- KLHL27 (kelch like family member 27)
- KNOP1 (lysine rich nucleolar protein 1)
- KRIT1 (KRIT1 ankyrin repeat containing)
- KTN1 (kinectin 1)
- L1CAM (L1 cell adhesion molecule)
- LMO4 (LIM domain only 4)
- MAOB (monoamine oxidase B)
- MIA2 (MIA SH3 domain ER export factor 2)
- MMP1 (matrix metallopeptidase 1)
- NCAPD3 (non-SMC condensin II complex subunit D3)
- NRIP3 (nuclear receptor interacting protein 3)
- PAGR1 (PAXIP1 associated glutamate rich protein 1)
- PLEKHH3 (pleckstrin homology, MyTH4 and FERM domain containing H3)
- POU3F2 (POU class 3 homeobox 2)
- QTGAL (queuosine-tRNA galactosyltransferase)
- SNHG20 (small nucleolar RNA host gene 20)
- ST8SIA2 (ST8 alpha-N-acetyl-neuraminide alpha-2,8-sialyltransferase 2)
- TSKU (tsukushi, small leucine rich proteoglycan)
- UBR7 (ubiquitin protein ligase E3 component n-recognin 7)
- WASHC3 (WASH complex subunit 3)
- ZNF783 (zinc finger protein 783)
- ZNF79 (zinc finger protein 79)
- ZNHIT2 (zinc finger HIT-type containing 2)
- ZNHIT6 (zinc finger HIT-type containing 6)
